BRD-K74659851
Homo sapiens, Harmonizome dataset LINCS L1000 CMAP Chemical Perturbation Consensus Signatures

Set type: small molecule perturbation
Association: gene-small molecule associations by differential expression of gene following small molecule perturbation
Measurement: gene expression by L1000 assay

Increased expression (3):
SLC36A1, RALYL, TK1

Decreased expression (2):
- FAM162A (family with sequence similarity 162 member A)
- PCK2 (phosphoenolpyruvate carboxykinase 2, mitochondrial)
